# Increased/decreased drug resistance in hTERT-RPE1, Olaparib 5.0 µM

Organism: Homo sapiens
Source: BioGRID ORCS
Library: Toronto Knockout version 3 (TKOv3) (CRISPRn, knockout, Cas9)
Format: Pool, positive and negative selection
Genes scored: 17277
Analysis: DrugZ
Hit criterion: Score.1 (Z-score) < -3.0 OR Score.1 (Z-score) > 6.0
Study: Olivieri M (2020), PMID 32649862

KO of genes with a negative Z-score confers sensitivity to drug KO of genes with a positive Z-score confers resistance to drug

Hits (41):
- RAD51D (RAD51 paralog D): Z-score -6.51
- RNASEH2A (ribonuclease H2 subunit A): Z-score -6.33
- PALB2 (partner and localizer of BRCA2): Z-score -6.03
- ATM (ATM serine/threonine kinase): Z-score -5.47
- XRCC3 (X-ray repair cross complementing 3): Z-score -5.25
- BRCA2 (BRCA2 DNA repair associated): Z-score -4.85
- RAD50 (RAD50 double strand break repair protein): Z-score -4.74
- RAD51B (RAD51 paralog B): Z-score -4.69
- TRAIP (TRAF interacting protein): Z-score -4.61
- DSCC1 (DNA replication and sister chromatid cohesion 1): Z-score -4.56
- LIPT1 (lipoyltransferase 1): Z-score -4.1
- RAD51 (RAD51 recombinase): Z-score -4.02
- GPRC5D (G protein-coupled receptor class C group 5 member D): Z-score -4
- BARD1 (BRCA1 associated RING domain 1): Z-score -3.99
- BRCA1 (BRCA1 DNA repair associated): Z-score -3.96
- TASOR2 (transcription activation suppressor family member 2): Z-score -3.94
- XRCC1 (X-ray repair cross complementing 1): Z-score -3.84
- CLCN3 (Cl-/H+ antiporter 3): Z-score -3.83
- CCDC15 (coiled-coil domain containing 15): Z-score -3.8
- RNASEH2B (ribonuclease H2 subunit B): Z-score -3.77
- RWDD4 (RWD domain containing 4): Z-score -3.74
- LIG1 (DNA ligase 1): Z-score -3.66
- CUL3 (cullin 3): Z-score -3.64
- AUNIP (aurora kinase A and ninein interacting protein): Z-score -3.61
- DDX11 (DEAD/H-box helicase 11): Z-score -3.55
- ESR1 (estrogen receptor 1): Z-score -3.55
- CHTF8 (chromosome transmission fidelity factor 8): Z-score -3.42
- NLRP7 (NLR family pyrin domain containing 7): Z-score -3.4
- HAPLN2 (hyaluronan and proteoglycan link protein 2): Z-score -3.37
- WDHD1 (WD repeat and HMG-box DNA binding protein 1): Z-score -3.32
- MRPL16 (mitochondrial ribosomal protein L16): Z-score -3.3
- ZNF189 (zinc finger protein 189): Z-score -3.25
- ZP2 (zona pellucida glycoprotein 2): Z-score -3.24
- RBM27 (RNA binding motif protein 27): Z-score -3.13
- DYRK1A (dual specificity tyrosine phosphorylation regulated kinase 1A): Z-score -3.1
- ZNF410 (zinc finger protein 410): Z-score -3.08
- USP16 (ubiquitin specific peptidase 16): Z-score -3.08
- IL22 (interleukin 22): Z-score -3.08
- ADGRV1 (adhesion G protein-coupled receptor V1): Z-score -3.04
- SFRP4 (secreted frizzled related protein 4): Z-score -3.04
- MUS81 (MUS81 structure-specific endonuclease subunit): Z-score -3.03

Cells: hTERT-RPE1 (Retinal Pigment Epithelium Cell Line)
Setup: Drug Exposure, 18 Days, Olaparib 5.0 µM
Phenotype: response to chemicals
